Set: 14d AAF
Species: Rattus norvegicus
Database: Enrichr library TG GATES 2020
Set type: genes differentially expressed in rat or human cells and tissues after a compound
Resource: https://toxico.nibiohn.go.jp/english/

Genes (2306):
Nsdhl, Trmt10b, Cct7, Rps15, Hat1, Flywch2, Tmem120a, Tmem245, Dctn4, Trmt10a, Prex1, Wdr81, Thoc5, Foxh1, Hdhd3, LOC102553824, Mtg1, Efemp2, Zng1a, Alg10, Thoc1, Acot13, Tusc3, Hamp, Api5,
Pno1, Pter, Nucb2, Topbp1, Nthl1, Nadk2, Efna1, Ctsc, Itgb1bp1, Pomgnt1, Ywhae, Dph5, Neurl3, Rnase4, Jun, Sltm, Ppp2r2d, Dgkz, Palm2akap2, Smim7, Myl12a, Tmem163, Smim14, Zfand4, Mtmr7,
Eci3, Scand1, Nup93, RGD1559600, Bcar3, Rsrp1, Ptprs, Hnrnpa2b1, Ubr3, Mbnl3, Eef1b2, Dguok, Abcd1, Sap30bp, Farp2, Eloa, Nek6, C12h12orf76, Pdia6, Slc8b1, Sfpq, Lrrfip1, Cited2, Rps15a, Slc4a1,
Farsa, Mtx3, Wdr75, Sh2d4a, Eif3i, Micall2, Ppfia1, Rbbp8, U2af1l4, Nectin2, Dlgap1, Adgrl1, Psmg3, Ptpn6, Vbp1, Gpbp1, Coasy, Zfp955a, Lrp1, Adora2a, Chchd3, Itgb1, Cdk1, Strn4, Nop56,
Nptxr, LOC100911946, Hacl1, Ptprm, Slc48a1, Ube2f, Wdr74, Dync2i1, Eif2d, Srsf6, Zpr1, Eef1g, Isoc2b, Hibch, Ift122, Cd59b, Zc3h15, Fabp2, Orai3, Snrpd3, Dennd2a, Sart1, Csrp2, Slc25a23, Gpld1,
Serpina4, Selenos, Dut, Atp6v0b, Khnyn, Lrrfip2, Rae1, Rnf41, Cmip, Ube4a, Dram1, Senp2, Btg3, Tinf2, Snx16, Eef1akmt1, Cxcl12, Mrto4, Sigmar1, Pdlim1, Pcnx3, Pstk, Nipal2, Acat2, Hpf1,
S100a6, Grem2, Tubg1, Sptbn2, Nelfe, Serf2, Tubgcp2, Nme4, Steep1, Ankrd40, Creld1, METTL7A1, Sh2b3, C5h1orf210, Bcl7c, Ppl, Noc4l, Ptpdc1, Gprasp3, Fastkd2, Bloc1s6, Fitm2, Dimt1, Glyctk, Rchy1,
Copa, Bbs5, Hivep2, Cibar1, Rida, Tmem242, Thnsl1, Cct2, Caskin1, Mmgt1, Sfxn5, Rnf4, Slc35f5, Naa15, GM14744, Pkp3, Cnksr3, Map3k20, Eif3d, Fer, Zranb2, Ube2j2, Slc25a51l1, Zfp217, Kpna1,
Hdgfl3, Crebzf, Sart3, Crem, Akip1, Arhgef28, Prkcz, Gstz1, Arhgef19, Hexd, Steap3, Ciao2b, Slc17a1, Brix1, Slc13a3, Fbxl4, Vegfb, Gla, St3gal4, Tle4, Map1lc3a, P2ry2, Mtch2, Appbp2, Kctd13,
Znhit3, Rps8, Smim20, Mfge8, Dhrsx, Ifgga2l1, Nat9, Dcaf15, Lsg1, Hgfac, Enkd1, Eif2s2, Dhx16, Hoga1, Psmd5, Arhgap21, Rad17, Zfp385a, Flot1, Acads, Bcl2l1, Acot2, Gtf2h2, Neu3, Zmynd11,
Tma16, Stac3, Nxpe2, Ift74, Mrps2, Nqo1, Ctps1, Ifrd1, Ccng2, Gbgt1, Fxyd3, Ptbp1, Atr, Adam15, Flot2, Dhrs1, Rsbn1, Cd99, St8sia3, Prkaa1, Lrrc59, Nudt9, Got2, Nt5e, Sdad1,
Cdo1, Lig4, Hspb1, Dennd5a, Stk24, Pklr, Ppip5k1, Nsun2, Pafah1b1, Slc3a2, Ndufv3, Ablim1, Nqo2, Zc3h7b, Acyp1, Rala, Ep400, Vnn1, Nme2, Akirin1, C8a, Cnn3, Pkn1, Rrp9, Tcp1,
Slc39a8, Zfp717, Vegfa, Arf6, S1pr3, Esrra, Thyn1, SCPRO2, Agtpbp1, Psd3, Anapc16, Mif, Lrrc51, Noc2l, Psma7, Rita1, Psmc1, Stx2, Gcdh, Abhd2, Arap1, Nudcd2, Ccdc17, Nosip, Ruvbl1,
Cog6, Zfp423, Agfg1, Bdp1, Mgmt, Ptms, Il17ra, Nnt, Ift57, Reps1, Rad23a, Atf5, Wapl, Macrod2, LOC100911221, Cwc15, Dnajc10, Rem2, Plod3, Setd5, Macir, Casp6, Dhtkd1, Itfg2, Ugt2b34l1,
Nup85, Ppa2, Sh3glb1, Ube2c, Mlxipl, Serpina7, Abcc2, Gpr108, Hsd17b10, Scyl2, Mff, Bet1l, Slc37a4, Tsg101, Itgav, Csnk1g2, Pfdn4, Nrf1, Zbtb22, Spring1, Naa20, Calcrl, Aldh1l2, Drc3, Apoc3,
Npepl1, Ppp1r36, TCPM1, Arap2, Ccdc28a, Agl, Syap1, Trim5, S100a11, Ykt6, Cfap298, Sdf2l1, Mbtd1, Cct5, D2hgdh, Coq10a, Hibadh, Mafk, Lin7c, Pcnp, Mrpl14, Gstp1, Slco1a6, C8b, Ipp,
Manf, Hnrnpa3, St6gal1, Catsperz, Rpl4, Bnip1, Cpne2, Ppp2r1b, Zswim7, Hjv, Elp6, Igfbp4, Alkbh2, Sbf1, Psmd4, Vps45, Pcmtd1, Acadsb, Rnps1, Eprs1, Mrpl57, Suclg2, Cnpy3, Mmp2, Zdhhc2,
Jmjd6, Adam11, Commd2, Mybbp1a, ALDR5, Dhrs7b, Igf2bp3, Strn, Rnf169, Mtrf1, Ikbip, LOC100912449, Fam220a, Cables2, Tchp, LOC102554398, Bbc3, Rmnd1, LOC100912041, Dhps, Psme4, Zc3h14, Krt19, Hnf4a, Paxbp1,
Jtb, Nhej1, Lrp12, Cyp4a1, Gtf2f2, Slc68a1, Htatip2, Mesd, Gramd4, Knstrn, Tsx, Krt18, Cops4, Eif4ebp1, Rcbtb2, Cdh13, Tfcp2, Pold2, Ppp4r2, Zfp688, Sds, Ppox, Chsy1, Fam43a, Erp44,
Ccdc34, Immp2l, Hnrnpa1, Agtr1a, Atp6ap1, Slc22a17, Nrep, Uba5, Sorbs1, Cabp1, Itm2c, Heph, Gm2a, Csnk2b, Zfp704, Wtap, Cgrrf1, Cxhxorf38, Txnrd1, Stip1, Abhd4, Pdk1, Pcmt1, Trim35, Zfp330,
Yju2b, Asf1a, Epb41l1, Ube2j1, Cxcl11, Tbcel, Sorbs3, Nr3c1, Taf11l1, Nupr1, Narf, Creb3, Dpysl2, Hpca, Exosc8, Ddx50, Nup205, Mt2, Acvr1c, Trip10, Apoa4, Cyp2a1, Calm1, St6galnac6, Polr2m,
Slc25a48, Zfp618, Synj2, Ppif, Slc35e3, Msmo1, Phlda3, Ghrl, Itgb3bp, Hnrnph1, Spryd4, Urb1, Inpp1, Cct3, Id2, Otc, Nectin3, Adap2, Smarca2, Nol12, Ubxn6, Clu, Nr1d2, Cers6, Eef1d,
Snd1, Snx10, Slc22a7, Rock2, Uri1, Smad5, Gosr2, Zbtb1, LOC102551211, Kdm8, Pggt1b, Kctd2, Mbl1, Lima1, Iws1, Mat2a, Arl14ep, Isyna1, Pcmtd2, Mbd3l1, Cyp4f4, Slc12a7, Polr3f, Ttc17, Cox14,
Slc30a6, Panx1, Cyp7a1, Ppie, Them7, Fam3c, Rrp15, Srsf1, Sdr39u1, Rbx1, Gls2, LOC100912167, Acbd3, Cyp2d4, LOC100912002, Tsen2, Rmp24, Eogt, Npat, Idh2, Sel1l, Mccc2, Pik3c3, Cdk7, Ddias,
Cdip1, Aprt, Afdn, Tmem150c, Npas2, Hipk3, Arsb, Slco1b2, Cd1d1, Wwox, Bad, Gas6, Srpk3, Camsap2, Hemgn, Tpbg, Hmgn3, Abcc3, Oaz2, Lrp3, Tagln2, Aifm2, Osbpl11, Rbm47, Fdx2,
Prdx4, Pycr3, Morf4l2, Vezf1, Bace1, Mtmr2, Cops3, Dlgap4, Hdhd2, Mef2a, Ncaph2, Trak2, Cr1l, Lurap1l, Leng1, Eif3l, Hmox1, Fads3, Elovl5, Pnrc1, Ywhaq-ps1, Daxx, Ankrd46, Scarb2, Ifitm3,
Bub3, Amn1, Bud23, Tom1l2, Fpgs, Reep3, Ppm1a, DYNLT1A, Gtf2f1, Slc17a5, Tatdn3, Arhgap35, Pcgf3, Ldlr, Trmt1, Lrp5, Apbb2, Gatc, Mrps22, Ubac1, Prune1, Spc24, Sap30l, Hacd3, Btbd10,
Pigt, C1h19orf48, Afm, C1h11orf58, Tbc1d1, Tcf12, Ints4, Fndc4, Polr2c, Slco1a1, Slc31a1, GM50478, Pmm1, LOC100911962, Myh10, Cfd, Ppp4r1, H2-KE6, Tars3, Lrtm2, Kiaa0586, Zcrb1, Stard4, Nup58, Pef1,
Akr1d1, Dync2h1, Acp1, Rap1gap, Arhgap26, Rmc1, MOBQ4, Ano1, Ubqln2, Lgals3, Fsaf1, Cyb561, Pfkfb1, Klrg1, Slc16a12, Zfr, Rarres2, Cenpm, Stxbp6, Pdcd4, Jcad, Rpl11, Sppl2b, Cap1, Rap1b,
Fxyd1, Uroc1, Epb41l5, Ubr2, Nop9, Irf6, C1h19orf12, Exosc1, Slc6a6, Eny2, Acot7, Unkl, Gclc, Tmem106b, Nedd4l, Slc25a25, Rps16, Slc25a33, Xkr8, Sqle, Igsf11, Fzd4, RT1-S3, Usp9x, Zmiz2,
Ttc33, Igtp, Bhlhe40, Tap1, Gckr, Gars1, Xk, Gnb5, Slc20a1, Fsd1l, Scfd2, Ccng1, Arfrp1, Hnrnpd, Sae1, Jmjd1c, Cttn, Rragc, Mrpl49, Aarsd1, Armc9, Cdkn3, RT1-CE5, Kat7, Lonp2,
Tmem43, Zfp277, Polr1a, Cdkn1a, Rpl14, Pdp2, Paox, Srek1, Gstm4, Tnfrsf11b, Ugp2, Zfhx4, Actr8, Cct8, Bckdha, Gripap1, Mnat1, Mrpl55, Ttc9c, Inppl1, Pamr1, Skap2, Lpl, Upf3a, Zmat5,
Slco2a1, Kynu, Hacl2, Kcnj15, Mrpl47, Cdk8, mt-Co1, Wdr12, Cyp20a1, RT1-M3-1, Stambp, Isoc1, Col18a1, Phtf1, Nsmce1, Tcp11l2, Fabp5, Igfbp1, Cdc50b, Usp24, Utp4, Ipmk, Pawr, Smchd1, Smoc1,
Eif3g, Prrc2b, Slc6a13, Ubxn4, Eed, Ca5a, Plaat5, Trim47, Rpl23, Otub2, Sos2, Mcm10, Dnpep, Zdhhc5, Rrp12, Nr2c1, Klf5, Aldh1a1, Naa40, Prdx6-ps2, Mbp, Surf4, Glrx, Akap17a, Grpel2,
Nagk, Hykk, Rbm43, Tsen54, Tfdp2, Zfp612, Unc93b1, Sema4g, Fgf1, Bola2, Rab6a, Gpx2, Surf6, Mybl2, Gtf3a, Commd3, Lbhd2, Bicd2, Ephx1, Mvb12b, Maob, Nxt1, LOC100911990, Slc30a10, Adgrf5,
Dido1, Ciz1, Mybl1, L3hypdh, WDR20RT, Tbpl1, Serpina6, Arfip1, Slc46a1, Cnpl, Snupn, Wwp2, Fam184a, Rnf217, Rfc3, ZFP750, Msto1, N4bp2, Rai14, Cds1, Pld1, Cttnbp2nl, Tamm41, Abhd14b, Pln,
Calu, Mdn1, Cyp2u1, Zbtb43, Ube2h, Sec11c, Dpp8, Lama5, Dgcr8, Trappc4, Nfia, Comtd1, Gart, Prom1, Slc25a28, Klf6, Acaca, Tmem164, Orc3, Hectd1, Cc2d1b, Ascc2, Cinp, Rps27l, Apoc2,
Cdc42se1, Epm2aip1, Atrn, Otud4, Ccdc90b, Thoc6, Cpsf6, Acsl1, Ufd1, Dph6, Ak2, Ppib, Pink1, Cemip, Cdc23, Nup54, Fam13a, Tbc1d2, Plekhb1, C2cd2, Dnajc2, Hcfc2, Babam1, Slc39a6, Acot4,
Nr1i3, Zfp68, Inhbc, Polr3b, Cfhr1, Wdr43, Mix23, Lyrm1, Shmt2, Wsb2, Elapor1, Sec63, Cygb, Emc8, Atxn1l, Srrd, Zfp846, Ddah1, Crip2, Erbin, Tmed5, Poglut2, Cct4, B4galt5, Fnip2,
Rpp40, Entpd5, Cars1, Prxl2b, Mpv17l, Cyp1a1, Det1, Acp3, Tspan18, Sh3bp4, Rprd1a, Golt1b, Ift80, Psmd13, Mbd1, Itga6, Ablim3, Ndufaf4, Sptb, Zfp664, Dglucy, Nab1, Nim1k, Dync1h1, Ndst1,
Mbtps2, Pet100, Uxs1, Trappc13, Adprm, Nutf2, Trim36, Parp9, Ddx18, Rpa3, LOC102551473, Ralgapa1, Fdps, Isoc2a, Zdhhc23, Pdcd2l, Ptprd, Akr7a3, Tmem37, Dhx30, Clpb, Ninj1, Arl6ip1, Enpp5, Zfp36l1,
Sptbn1, Fam89a, Haus7, Cyp2j10, Siah1, Sesn3, Abce1, Cebpg, Nfyc, Gin1, Polr3d, Mrpl51, Gid4, Shtn1, Pcf11, Aspdh, Gatad1, Prpf38b, Nmd3, Tyk2, Ajuba, Smim11, Adipor2, CRXOS, Aak1,
Btrc, Rbm34, Tmem183a, Stra6l, Abcf1, Map3k4, Armc10, Slc39a10, Pak1ip1, Sestd1, Riok3, C11h21orf91, Bcar1, Stat1, Cavin2, Rc3h2, Eif4e2, Eif1-ps3, Rrp1, Magi3, Ptpn11, Atp6v1d, Dpys, Mphosph8, Rc3h1,
Enpp3, Ampd2, Crat, Irgm2, Extl1, Tmem132a, Apcs, Timm22, Nme1, Cdc25b, Mlec, Zbtb18, Ergic1, Frmd8, Ccdc43, Gucy1b2, Rnf144a, Nde1, Dll1, Rprm, Chdh, Rnf166, Klhdc8a, Bdh1, Tkt,
Katnb1, Kcmf1, Mvb12a, Eif2ak1, Ezr, Cnot1, Smim8, Sh3d19, Card10, Mapk8ip1, Ifrd2, Nus1, Dpcd, Drd2, AKR7A5, Plekha1, Siral2, Hexim1, Ndufaf5, Wdr11, Kif16b, Trip4, Cep170b, Plpp2, Snrpf,
Epcam, Snrpb, Rhoc, Gpkow, Cdh11, Fat1, Rcbtb1, Kitlg, LOC134484068, Bspry, Cant1, Lamc2, Exoc5, Fgfr1op2, Phlda2, Dynlrb1, Taf1d, Ngdn, Ak1, Rpp21, Dus3l, Poglut1, Igfbp2, Ifitm2, Magt1,
Plin3, Nudt18, Brk1, Abat, Zfp780b, Abca8a, LOC100911553, Prmt2, Tmem87a, Smad4, Slc13a2, Ppm1g, Taf1c, Snapc2, Homez, Sucla2, Sptan1, Cd302, Scrib, Chpt1, Parvb, Tomm5, Cdkn2c, Inhbb, Mpeg1,
Gstp3, Casp3, Tkfc, Dennd6a, Rad51b, Impdh2, Ugt2a1, Tax1bp1, Smim15, Bin1, Eng, Lepr, Eif3b, Uba7, Gnb1, Rbfa, Cdk11b, Rex1bd, Slc17a3, Cdk19, Rpl18a, Mgp, Csrp1, Bmf, Acmsd,
Rassf8, Mdm2, Pmepa1, Ptprf, LOC501038, Serpinb1a, Gypc, Ube2k, GM9833, Ipo13, Syne2, C19h19orf53, Metap1d, Patj, Bcl2l11, Dbp, Riok2, Adprh, Ccdc66, Nxt2, Flvcr2, Tmem150a, Usp3, Msl3, LOC100912031,
Cidea, Bag3, Mims1, Xpnpep3, Alg1, Plk2, Anxa4, Arl6ip4, Gbp7, Ttc1, Gtse1, Rybp, Thumpd3, Ddx54, Rnf151, Tpcn1, Chek1, Il1r1, Mgat4b, Tjp2, Hprt1, Neto2, Znhit6, Dctn6, Cst3,
Lrpprc, Cd276, Ddc, Cyp3a9, Lyar, Rpp14, Chka, Slc4a4, Tut4, Mafb, Kcnk4, Ptges2, Mkrn2, Pdp1, Senp3, Ipo5, Utp14a, Abca8, Aimp2, Dio1, Rps3, C1h19orf33, Smc5, Nrcam, C2h4orf46,
Ppat, Nmi, Slc25a16, Apob, Polg, Nt5c3b, St3gal5, Paqr9, Styxl1, Pafah1b3, Pot1, Herc4, Magohb, Cx3cl1, Acsl3, Znrf1, Them4, Pigz, Syncrip, Slc25a13, Npdc1, Nsun5, Baat, Prodh1, Rtn4,
Get1, Pycr2, Atp2a2, Disp1, Eif2s1, Arhgef37, Lox, Itga2b, Myo7b, Slc22a8, Nek7, Ppp1ca, Phc1, Pacsin2, Bysl, Zfand2a, Awat1, Cyp4v3, Coro2a, Ino80c, Tubb6, Macrod1, Spata7, Gbf1, Grb7,
Pex10, Pnrc2, Gemin7, Lyrm9, Gatb, Reep5, Papss2, Cmtm6, Dnaja2, LOC100910949, Adh4, Cln3, Limk2, LOC100910424, Pla2g12a, Pam16, Nufip1, Scn1b, Rnf39, U2af1, Prrc2c, Tbx3, GM20498, Pyroxd2, Taf1b,
Enc1, Pmp22, Plxnb1, Rplp2, Lysmd4, Jpt1, Clock, Oga, Spc25, Hfe, Pygl, Cyp2t1, Svip, Fgl1, Snrnp27, Cyp4a8, Gdf15, Nvl, Ppard, Pofut2, Smad2, Klhl9, Rbm18, Inip, Grm8,
Cmpk2, Lmf1, Fbh1, Lpgat1, Myo5b, Nudt5, Btaf1, Rev3l, Bclaf3, Pdss2, Irs3, Tmem248, Ddx27, R3hdm2, Ccnf, Tef, Ca14, Fbxw17, Wdtc1, Pdcd11, Slc19a2, Vamp7, Ndufaf7, Plau, Zfp219,
LOC100913005, Sergef, Eef1akmt2, Nbas, Med31, Parp6, Sez6, Srd5a1, Dkc1, Suox, Cd24, Fn3k, Hmgcl, Pdia4, Ppp2ca, Lcn2, Ppp1r14a, Epg5, Ccnl2, Mrps5, Fam110a, S100a13, Serpina11, Use1, Ccdc86,
Lto1, Ppm1h, Slc66a2, Ano7, Cyp1a2, Tmpo, Timm8b, Eif4g2, Gsta3, Ybx3, Setd4, Lect2, Plin2, Neu2, Lgals2, C1galt1c1, Aspg, Abcg8, Zfyve21, Krr1, Slc22a1, Tubb4b, Krt20, Timm17a, Adora2b,
Mta1, Csnk1e, Fasn, Ednrb, Ermard, Wwc3, Psmd9, S100a10, Zswim6, Kdm5a, Abcg5, Ppic, Ccdc3, Vill, Trit1, Hao2, Gulo, Fam117b, Brd4, Mmut, Farp1, Prrc1, Plpp3, Zfand3, Arpp19,
Tent5a, Lce3d, Ruvbl2, Onecut2, Ccnb2, Rnf168, Mrpl58, G0s2, Zfp874b, Socs5, Rhbdd1, Arih2, Btg2, Chd1l, Slc25a15, Pfdn2, Ift88, LOC100909491, Swi5, Trmt5, Lsr, LOC100911719, Nox4, Pgrmc2, Ccndbp1,
Sack1h, Me3, Amotl2, Mdh1, Cmtm8, Rabl2, Banf1, Dst, Gpr137b, Anapc7, Acad9, C1qtnf1, Hace1, Gstm3, Ddit3, Minpp1, Trub1, Abca5, Cdadc1, Tp53inp1, Rpl22, Lcat, Slc13a5, Vamp5, Nek4,
Cdk5, IGHM, Rcn1, Prmt5, Hsf1, Spink1, Lenep, Edem1, Acy3, Ipo4, Cyth2, Rgs3, Atp6v1f, Oaf, Acot9, Tnfrsf9, Ldb1, Tnfrsf12a, Loxl2, Plk1, Cebpz, Pea15, Mblac1, Mthfd1, Atp5if1,
Icam1, Ninj2, Dab2ip, Kif3a, Phf6, Ppp3ca, Hebp1, Spsb1, Gjb2, Dnm1l, Selenop, Tbc1d23, Sugct, Ssr3, Id1, Pten, Tep1, Ralbp1, Pard3, Rab11fip1, Zbtb6, Slain2, Arl13b, Med30, Slc2a5, Dnajc17,
C10h5orf15, Me1, Traf3ip2, Slc46a3, Svbp, Cd63, Sub1, Fam98a, Prtg, Adam8, Sf3a3, Sirpa, Hapln3, Rnf216, Prmt7, Igfals, Aptx, Appl1, Cstf2, Hgh1, Mmp14, Emc6, Mvk, Cadm1, Tmco6,
Zmat2, Wnk1, Pde4dip, Sike1, Eif2b3, Prpf40a, Polr1d, Plaat1, Polr3c, Sik2, Ang, Hpgd, Paxx, Trim26, Tp53rkb, Ccdc68, Arpc1b, Mb21d2, Mreg, Tdg, Gsn, Pcsk7, Sult2a6, Dele1, Nsd3,
Rpl37a, Fbxw9, P4ha2, Rpl24, Bpgm, Zc2hc1a, Anxa7, Dnaaf5, Eif1ax, Miga1, Trip12, Ciao1, CFM1, Igf2r, Vxn, Ppp2cb, Far1, Vwa8, Plxna2, Btbd2, TIC1, Mterf3, Adamts7, Palmd, Aen,
Gldc, Daam1, Eps8l2, Cspp1, Dus1l, Kiz, Crtac1, Slc38a9, Cd52, Ero1a, Klhl7, Atp6v1h, CBM2, Txlng, Mavs, Zfp703, Lsm10, Fbxl20, Jrk, Lipc, Ddhd1, Slc60a2a, Ttpal, Sfmbt1, Cd33,
Magee1, Dpyd, Ephb6, Tor2a, Oplah, Faap20, Lztr1, Nme6, Zfp511, Ubtd2, Ccnd1, Gria3, Bcl9l, Arfgap1, Zfp787, Slc45a3, Mrps18b, Mak16, Gabarapl1, Rab13, Manba, Nfya, Maged2, Cdc27, Cyp2j3,
Rps23, Plcd4, Rxra, Gbe1, Xdh, Adsl, Ulk1, Tor1aip2, Hsd17b6, Tomm6, Ier5l, C8h11orf52, Gnai3, Trim37, Raph1, Idi1, Tfpt, Cstf3, Rnf121, Ctdsp2, Rpl26l1, Cd47, S100a14, Alox15, Ldhd,
Rbbp9, Agxt, Borcs8, Rev1, Morf4l1, Adamts12, Pm20d2, Rrp1b, Wdr3, Cpq, Snap29, Mrpl53, Lysmd2, Zfyve1, Chmp6, Sfrp1, Psmg2, Gpt2, Nfe2, Elp4, Ripply1, Mrps34, Tmcc2, Sdc2, Nsf,
Srxn1, Cyp3a23-3a1, Farsb, Nrg1, Ift81, Mrpl35, Mfsd6, Pias3, Sec13, Ppia, Ugcg, Apmap, Cystm1, Osbpl1a, Smn1, Cab39, Ncoa3, Psmc2, Mmd2, Nol8, Rfc4, Yes1, Nol7, P2rx7, Wdr41,
Cnot6l, Prcp, Capn5, Hopx, Nceh1, Lancl1, Il2rg, Zfhx3, Actr6, Clcn7, Drc1, Tmem161b, Pxmp2, Pphln1, Maoa, Klf11, Pgs1, Cdca3, Twnk, Wdr48, Sgcb, Odc1, Gpr107, Lypla1, Jund,
Dclre1a, Ddit4, Serpinf1, Hdac11, Adgrg6, Ankh, Popdc2, Nfe2l2, Nostrin, Avpi1, Fnta, Kifc3, Dctpp1, Exosc5, Tyms, Wipi1, Slk, U2surp, Ccdc93, Tsku, Pdk2, Gprasp2, Calr, Ctsh, Hook1,
Exoc3l2, Arvcf, Pfn1, Ivd, Prrc2a, Mgst2, Apol7a, Srp19, Spin2b, Kctd5, Clec2d2l2, Eola1, Abcb10, Nfib, Acot3, Rsrc2, Krt87, Serpina5, Tmem184c, Rpl18, Stk25, Carhsp1, Adgrg2, Itsn2, Tomm70,
Tardbp, Srfbp1, Aig1, Fzd2, Jkamp, Ift52, Fip1l1, Arhgef16, Lzts3, Hsdl2, Aldh1b1, Tsc22d1, Capn2, Anapc4, Dlg1, Ddx20, Sbno1, Ddx1, Gtf2a1, Slc66a3, Slc25a12, Heatr5a, Tmem87b, Rab40b, Slc6a8,
Nfu1, Scnm1, Spryd3, Aldh7a1, Echdc1, Sac3d1, Bcat2, Mapre1, Gphn, Tmem184b, Acly, Exosc9, Mrpl24, Mrps15, Elovl6, Nusap1, Fundc2, Ahsp, Ak6, Dynll2, Sri, Ywhah, Zcchc10, Rab27a, Man2b1,
Ube2o, Gnl2, Wdr73, Ubxn2a, Hspbp1, Cdkl2, Ofd1, Exoc6, Tmem47, Afg2a, Ddx21, Rbm38, Macf1, C5h1orf50, Eeig2, Slc2a9, Rbl2, Sys1, Higd1a, Zdhhc13, Gpam, Gtf2h1, Srp68, Lpcat3, Dab1,
Apol9a, Kras, Gmfb, Zfp202, Puf60, Sdc1, Chordc1, Rbm42, C8g, Abcc6, Ugt2b1, Tmem144, Rig1, Papss1, Nifk, Ufl1, LOC100911806, Abca1, Rbck1, Sox7, Cyfip2, Vars2, Mims2, Rab32, Eif6,
Hnrnpul1, Dicer1, Ift27, Wdr31, Tap2, Hyal3, Acad10, Crtc2, Ccdc28b, Rb1, Ctsl, Anxa2, Cdv3, Ccdc9b, Rara, Vps37b, Pcm1, Mocs2, Mknk2, Cenpv, Med10, Thrsp, Lyst, Csgalnact2, Tex264,
Flii, Ccar1, Xrcc5, Alas2, Arsl, LOC100911038, Uap1l1, Rpl13a, Zc3h8, Agpat2, Vdac2, Serpinf2, Gne, Agpat5, Hyou1, Lynx1, Fbxo6, Sugt1, Ndufa8, Edn1, Abcb1a, Gsr, Gas2l1, Cep164, Pdgfc,
Slc5a6, Rnf25, Mad2l2, Ndc1, Dcp2, Cyria, Hebp2, Abcc4, Insig2, Ppp1r7, Tpd52, GM20517, Gstm7, LOC102546572, Atp1b1, Ccnb1, Fbxl17l1, Cast, Slc1a2, Muc1, Coro7, Tspan8, Ptgr1, Ets2, Zmat3,
Ugt2b34, Vps36, Dennd1b, Cd9, Nol9, Polr1c, Nup210, Ash2l, Fam216a, Jak1, LOC100912602, Sebox, Cep70, Nfil3, Pip4p2, Unc45a, Snx6, Pelo, Hycc2, Lgals8, Socs2, Rgs2, Xrn2, Slc4a1ap, Gpatch11,
Duoxa1, Pdia3, Ppid, Zfp90, Cd46, Jam3, Srpk1, Gatd3a, Ncbp3, Nup43, Acat1, Sulf2, Bkgd, Cab39l, Ppp1r12a, Myadm, Arl11, Arid3b, Gss, Cd14, Rhbdf1, Rpl41, Atp6v1c1, Wac, Tmem132e,
Axin1, Stim1, Mrm3, Hspb6, Dhodh, Phf7, Pltp, Por, Pals1, Calml5, Map4k5, Prelid3b, Dnajc15, Acbd6, Kcnq4, Abca2, Rangrf, Spdl1, Clec10a, Pdgfa, Tbc1d19, Tpm3, Cimap1b, Rcc2, Znrd2,
Hbb-b1, Gjd3, Echdc3, Cep76, Slc35b2, Rhob, Ftcd, Mrpl52, Mphosph6, Rhobtb3, Eea1, Psmd6, Cyb5r3, Naa10, Ric8a, Mprip, Trip6, Tmem67, Morc2, Slc12a4, Fam114a1, Bche, Sec24d, Afg1l, Tfcp2l1,
Pdcd2, Arhgap24, Fam8a1, Pik3c2g, Kiaa0040, Acsf2, Zmym4, Hyls1, Pdcl3, Vezt, Mlycd, Cdc42ep3, Pus1, Ipo11, Plscr3, Nphp1, Nt5dc1, Clybl, Tatdn2, Mbd2, Ago2, Ubl3, App, Psen2, LOC100909912,
Eci1, Timp1, Dapk3, Rhbdf2, Ftsj3, Aktip, Fam89b, Ktn1, Plekha8, Tmx3, Atxn10, Gorab, Aimp1, Pnkd, Lsm12, Asl, Ddx59, Abcc8, C17h5orf24, Cldnd1, Colec12, Akr1c19, Znrf2, Ethe1, Tmem143,
Rcn2, Glrx3, Arl4a, Tsr1, Asap2, Arhgdia, Asah1, Rpl19, Dsg2, Ywhaz, Kmt2e, Aatf, Slc17a4, Blcap, Bicral, Fxr1, S1pr1, Spp1, Afmid, Gpt, Slc16a10, Agtrap, Klhl24, Dnajc7, Slc25a44,
Tbc1d31, Rpl6, Inhbe, Itpk1, Nol11, Pabpc1l2a, B3gat3, Cav2, Zfp143, Perp, Ptgfrn, Luc7l1, Actl6a, ZNF346, Fbp1, Ddx39a, Rtca, Slc9a9, Elp5, Slc38a6, Traf4, Ascl2, Dhrs7, Otud7b, Sult2b1,
Ppil3, Utp25, Cgref1, Svop, Marveld1, Crb2, Coa7, Stau2, Aplnr, Stat2, Gapvd1, Lyrm2, Ddx56, Shpk, Hgs, Slc43a1, Xpo1, Cdk2ap1, Msi2, Scarb1, Pim3, Aamdc, Rtp3, Lgals9, Aadat,
Ephb3, Dph3, Umps, Cdyl, Stub1, Irak1bp1, Rdx, LOC102546784, Gnmt, Ca2, Hsd11b2, Pwwp3a, Arnt, Ifnar2, Dnajc18, Josd2, Dennd2d, Ptgr3, Rps5, Pla1a, Ankrd13d, Qrsl1, Alyref, Adprs, Hsd17b7,
Nipsnap1, Ptpn21, Dmgdh, Hspb3, Cdc16, Tmem135, Mzt1, Babam2, Rfx7, LOC100909739, Tmbim6, Uckl1, Ildr2, Zfyve19, Sptlc2, Acacb, Kiaa1191, Aurkb, Slc25a3, Zwint, Atxn7l1, Rnh1, Wdr70, Enpp4, Tmem79,
Samm50, Katna1, Gprc5c, Scamp5, Polb
